Organism: Homo sapiens
Source: Enrichr library LINCS L1000 Chem Pert
Set type: genes differentially expressed after treatment with a drug or compound
Resource: https://clue.io/

Up-regulated or higher (58):
- ACTA1 (actin alpha 1, skeletal muscle)
- ADGRL2 (adhesion G protein-coupled receptor L2)
- APLP2 (amyloid beta precursor like protein 2)
- ARMCX1 (armadillo repeat containing X-linked 1)
- ATF5 (activating transcription factor 5)
- AURKA (aurora kinase A)
- AZGP1 (alpha-2-glycoprotein 1, zinc-binding)
- BCL2A1 (BCL2 related protein A1)
- CAPN6 (calpain 6)
- CASP7 (caspase 7)
- CCL2 (C-C motif chemokine ligand 2)
- CCL20 (C-C motif chemokine ligand 20)
- CCNA1 (cyclin A1)
- CD83 (CD83 molecule)
- CDH3 (cadherin 3)
- CLDN10 (claudin 10)
- CXCL11 (C-X-C motif chemokine ligand 11)
- CXCL5 (C-X-C motif chemokine ligand 5)
- CXCL8 (C-X-C motif chemokine ligand 8)
- DEFB1 (defensin beta 1)
- DLK1 (delta like non-canonical Notch ligand 1)
- DUSP6 (dual specificity phosphatase 6)
- FCGRT (Fc gamma receptor and transporter)
- FOLR1 (folate receptor alpha)
- G0S2 (G0/G1 switch 2)
- GPM6B (glycoprotein M6B)
- HERC5 (HECT and RLD domain containing E3 ubiquitin protein ligase 5)
- HSPA1A (heat shock protein family A (Hsp70) member 1A)
- HSPA8 (heat shock protein family A (Hsp70) member 8)
- HSPH1 (heat shock protein family H (Hsp110) member 1)
- ICAM1 (intercellular adhesion molecule 1)
- LITAF (lipopolysaccharide induced TNF factor)
- MAOA (monoamine oxidase A)
- MCTP1 (multiple C2 and transmembrane domain containing 1)
- MYBPC1 (myosin binding protein C1)
- MYL1 (myosin light chain 1)
- NIBAN1 (niban apoptosis regulator 1)
- PDE4DIP (phosphodiesterase 4D interacting protein)
- PROM1 (prominin 1)
- PRUNE2 (prune homolog 2 with BCH domain)
- PTPRE (protein tyrosine phosphatase receptor type E)
- PTX3 (pentraxin 3)
- QKI (QKI, KH domain containing RNA binding)
- RAB11FIP1 (RAB11 family interacting protein 1)
- RYR1 (ryanodine receptor 1)
- SAT1 (spermidine/spermine N1-acetyltransferase 1)
- SLC2A10 (solute carrier family 2 member 10)
- SLC2A6 (solute carrier family 2 member 6)
- SORBS1 (sorbin and SH3 domain containing 1)
- SYNM (synemin)
- TCIM (transcriptional and immune response regulator)
- TFPI2 (tissue factor pathway inhibitor 2)
- THBS4 (thrombospondin 4)
- TNFAIP3 (TNF alpha induced protein 3)
- TNFRSF10B (TNF receptor superfamily member 10b)
- TNNC1 (troponin C1, slow skeletal and cardiac type)
- TNNT1 (troponin T1, slow skeletal type)
- TTN (titin)

Down-regulated or lower (45):
- INSIG1 (insulin induced gene 1)
- CYP4B1 (cytochrome P450 family 4 subfamily B member 1)
- H1-2 (H1.2 linker histone, cluster member)
- SNAI2 (snail family transcriptional repressor 2)
- ZMIZ1 (zinc finger MIZ-type containing 1)
- H2BC12L (H2B clustered histone 12 like)
- LCN2 (lipocalin 2)
- ASNS (asparagine synthetase (glutamine-hydrolyzing))
- GREM1 (gremlin 1, DAN family BMP antagonist)
- LRRC15 (leucine rich repeat containing 15)
- CHAC1 (ChaC glutathione specific gamma-glutamylcyclotransferase 1)
- HBE1 (hemoglobin subunit epsilon 1)
- F13A1 (coagulation factor XIII A chain)
- IGHM (immunoglobulin heavy constant mu)
- MOK (MOK protein kinase)
- AMMECR1 (AMMECR nuclear protein 1)
- HLA-DQA1 (major histocompatibility complex, class II, DQ alpha 1)
- TGFBI (transforming growth factor beta induced)
- BNIP3 (BCL2 interacting protein 3)
- EGR1 (early growth response 1)
- SERPINI1 (serpin family I member 1)
- AGTR1 (angiotensin II receptor type 1)
- MTSS1 (MTSS I-BAR domain containing 1)
- COL6A3 (collagen type VI alpha 3 chain)
- SCG5 (secretogranin V)
- POU2AF1 (POU class 2 homeobox associating factor 1)
- IGFBP3 (insulin like growth factor binding protein 3)
- DUOX2 (dual oxidase 2)
- INHBA (inhibin subunit beta A)
- CD24 (CD24 molecule)
- KLF4 (KLF transcription factor 4)
- TAX1BP3 (Tax1 binding protein 3)
- LUM (lumican)
- MMP2 (matrix metallopeptidase 2)
- DCN (decorin)
- LAPTM4B (lysosomal protein transmembrane 4 beta)
- IGKV1-5 (immunoglobulin kappa variable 1-5)
- ITPRID2 (ITPR interacting domain containing 2)
- AKR1C1 (aldo-keto reductase family 1 member C1)
- ADAMTS1 (ADAM metallopeptidase with thrombospondin type 1 motif 1)
- CREB1 (cAMP responsive element binding protein 1)
- EIF5A (eukaryotic translation initiation factor 5A)
- TPD52L1 (TPD52 like 1)
- IGKV4-1 (immunoglobulin kappa variable 4-1)
- CBLB (Cbl proto-oncogene B)

Gene set: LJP006 HA1E 24H-geldanamycin-0.12
